TRIB1 knockdown 96h MCF7
Homo sapiens, Enrichr library L1000 Kinase and GPCR Perturbations

Set type: genes differentially expressed after knockdown, knockout, mutation or overexpression of the named gene
Resource: https://clue.io/

Up-regulated or higher (300):
RPS20 PPP6R2 A1CF FAM204A TRIM62 RUNX1 ARHGEF12 PILRA OR12D2 GDF5 TRIM15 SHOX GABARAP COL14A1 H4C13 APEX1 ADCYAP1R1 APBA2 CLN8 SLC39A9 DLGAP1 RHCE CTAGE11P NSD3 RARS2
CTIF GSTK1 ZCCHC14 EPHA1 MYEF2 TRIM48 STK16 HYAL3 AGXT PPP3CB MIER2 MRPS18C ATP6V1F N4BP1 TK2 TBCE NPY6RP TIGD6 BTRC PRAMEF10 NACA4P IST1 RBMXL2 ABCD4 UCP1
ZNF276 BICRA ENOX2 CDK5R1 DPYSL4 ACSBG2 CEP97 ELN PSORS1C1 KCNG1 ARIH1 RP2 KHDRBS1 STAT2 EFR3B COX4I1 WWP2 SPR CSNK1E SEMA3D WDTC1 PBRM1 HCG4 YIPF1 TPP1
ROPN1B RNPS1 PPP6R1 CRTC1 GDF11 NOP14-AS1 ATP6V0A1 FGF21 KRT18 PSMF1 TRIM10 BTG4 TRADD ZNF225 ATG4A LOC400084 IL36R ZNF132 LINC00588 MCF2L-AS1 PPP4R4 MEN1 OTUD7B TAT HHAT
PIDD1 ERMAP RPLP1 C8B GHR CRH BTN2A3P TNP1 CDHR2 ISCU ZNF391 MED8 BRAF VCX2 CEP104 HPX OR7C1 RPIA HS3ST3B1 PHF7 ST20 PCDHB1 ATP6V1D RCC1 WDR55
HMGXB3 EPB41L2 GPR50 LRRC1 WIPI2 MTERF1 MST1L RPL23A IGLV6-57 PBX2 TESMIN RPL21 EIF4EBP2 MST1 MFSD1 NAA60 SCNN1D LTC4S IFNA2 WNT1 YWHAH-AS1 CGGBP1 RPL37 ACTA2 P2RY4
FOXH1 CTC1 DISC1 PDE11A TRAPPC14 NDUFAF5 ARFGEF2 MFGE8 TMEM143 LYPLA2P1 MAP7 ATF6B KCNJ4 DICER1 PKD2L2 SLC25A17 SYP RPS6KA6 RBM12B-AS1 ZNF639 CDK13 GSG1 NDUFA2 PAFAH2 PRDM9
RAP1GAP DNAJC8 MAP3K11 TOM1L2 SZT2 TMEM127 SIPA1L3 OAZ1 RPS24 CPT2 RPS27A ASB1 POLR2A LOC100130331 UBQLN3 SPHK2 SYK TPT1 IRGC TBX6 MKLN1 CHPF2 PDE12 KCNV1 ALDH5A1
ARL15 LLPH H2AC16 RPL30 DGKE GAPDH AGPAT4 ACOX1 ZC3H3 SPATA6L RPL12 HPS1 SLC38A7 PIK3C3 TBC1D12 OR1F2P FETUB REG1CP GYPE LOC100507619 CXXC1 SLC6A9 SCAND2P EDA2R RPL7A
KLF8 LYPLA2 AAGAB EPM2A FAXDC2 SLC30A5 SERF2 NDST2 EPOR RUNDC3A PDE6B MARCHF6 LDLRAD4 PGR UBE2D4 PLEKHA6 BIN2 CEP43 TNPO1 ENTPD7 SLC4A10 RNF41 GRIK4 PRM1 GAL3ST4
CACFD1 PFDN5 GPX4 HYDIN KIF1A OGFOD2 ARID4B HERC3 CEP170B PLA2G6 ZBTB3 RIPK1 RPL39 CHAC1 MATN1 RPL35 ZBTB40 DXO FGF8 SBF1 TTPAL ATOH1 RPS23 TMPRSS15 GCNT2
ATXN7L3B STAM2 KLHL25 LRIT1 IDUA ADAMTS2 SYNRG TCF20 THOC1 FBXL18 ATG4B VPS33A HNF4G AVPR1B PARG NOTCH3 SAP30L NUDT13 OR7E19P RPL32 LRCH4 VRK3 DYRK1A WNT6 ZER1

Down-regulated or lower (300):
WSCD2, DOCK9, DUSP12, RPL10, JAK3, CELF3, FRAS1, OXCT2, TSPAN4, CHRND, IL21, HTR5A, NF2, NRIP2, ASIC3, ZMAT5, ZIC4, PPP1R3A, CBX8, BCL9, PDZD7, PYGM, CCDC134, PRX, RPL13P5,
LOC100294145, AFF2, C3orf36, CCT8L2, ADCY10, METTL5, DSN1, TRDN, TFIP11, OR1F1, GPR45, GNAT1, EPHB1, GSN-AS1, GNGT1, ZP2, OTUD4, DRD2, KNL1, OR11A1, RUNX2, ATP1B4, CACNG1, RFC1, KSR1,
TMEM8B, ARHGEF38, GUCA1B, SSNA1, PUF60, ADAM19, POLRMT, CATR1, HOXB8, ZC3H7B, CCDC177, LZTS1, ADAM30, ANKRD2, LRRC37BP1, BCAT2, KCNC2, ASMT, EWSR1, TLL1, CLSPN, MYF5, BMP8A, FOXE3, NSUN7,
TSKU, ANP32CP, THOC5, TRGV5, CDKL5, MYOZ3, EEF2, GIPR, SMIM2, SPDEF, LOC646934, NT5C, TUFM, MAPK4, SYDE1, FAM66D, ADORA1, CDKN2D, LINC00474, IFNA4, LPCAT3, ENTPD2, KCNJ5, PRMT2IP, UNC93A,
DIO3, OR3A2, LRTM1, CCNK, RPL19, PSMC5, BUB1, MTHFD2, DENND6B, EIF3E, CHTOP, CHRNA4, ROBO4, ABCG4, EFCC1, KRT36, OR12D3, MRPS7, STXBP5L, PBOV1, PDE4D, AGFG2, PIK3R4, CFAP74, ARL4D,
NYX, HEATR1, MYO7A, SLC25A12, HOXA3, MRE11, SLC12A4, FAM182B, EPO, BRME1, ZNF287, GSTCD, HNRNPA3P1, RPS8, CUL3, NUDT7, SLCO5A1, PRSS23, OCLM, RPS6, LGALS14, MAGOHB, SCN2B, ZNF41, SIRPB1,
MTCL2, L3MBTL1, OR7E24, CDH15, TSPY1, COLQ, PDE7B, CDC25C, MYO7B, QSER1, FUT7, MAG, KCNK7, UCP3, IL9R, SRCAP, MAP2K7, ERC2-IT1, DKFZP434A062, ZNF484, ROM1, RGSL1, RECQL5, MBOAT7, GPX5,
KLF17P1, RPL5, KRT84, NCKIPSD, NEURL1, CHRNB3, INSRR, CFAP410, PHC3, SIGLEC8, NCR3, NOS1, IFNA14, ACHE, PIK3CG, RPL27, TOP3A, MAPKAP1, PLAAT2, MYF6, CASQ1, HFE, NCAPH2, CRACDL, FRS3,
IFITM3, ATG3, SH3BGRL3, RBBP9, MSH4, TRAF2, PWP1, TFDP3, CCDC144A, PRDM5, CYSLTR1, LOC57399, ANKRD36BP2, NECTIN1, OPRD1, PDS5A, GUCY2D, IL12A, NDUFB6, MAML3, PCDHA9, FRMD4B, TRPC3, SPTBN4, NOL11,
GRM1, MYH7, KRT83, BRD7P3, ADAMTS6, BRSK2, KPLCE, IQSEC3, GLI2, TUBA8, RPL9, PES1, FLJ11710, PCDHGA1, PPP2R5D, PAX3, KIR2DL3, DCLK2, ONECUT1, PRLH, KIAA1614, RANBP3, VDAC1, NCR2, STAMBP,
ZNF280B, ZZEF1, GP6, ADRB1, DYM, F2RL2, H1-6, OR10H2, CCDC28B, CACNA1S, SUGP1, JMJD6, TUBB6, ACTG1, CSTF1, PGAM1, NR6A1, VEZT, PRKAA2, APOBEC2, CEP290, OR7C2, MED25, CRX, PDIA2,
PARP2, HSPE1, MMP25, BCL2, TAS2R13, JPH2, FBXO11, KIAA0509, LOXL2, GCNT4, KHDRBS2, NPHP1, UBE2S, ZNF197, KCNV2, POU3F4, MYL3, DUSP13B, GRM7, NUP188, GPATCH4, TAS2R8, MAP3K1, TIMM17A, PTPRJ
